Set: TGM2_KD_GSE23702_716_human_NB4 cells, 72h ATRA-induced differentiation
Species: Homo sapiens
Database: Harmonizome dataset GEO Signatures of Differentially Expressed Genes for Gene Perturbations
Study: GSE23702
Link: http://www.ncbi.nlm.nih.gov/geo/query/acc.cgi?acc=GSE23702
Set type: gene perturbation
Association: gene-gene associations by differential expression of gene A following perturbation of gene B
Measurement: gene expression by microarray

Increased expression (241):
ABCB10, ACTR3C, ADAM21, ADAM32, ADAMTS14, AGK, AGRN, AGXT, AKIRIN2, AKR1C3, ALKBH8, ANKRD18A, ANKRD45, APBB3, ARRDC4, ASNS, ATF1, ATP5MF, ATP8B5P, B3GLCT, BARX2, BATF3, BCAT1, CA2, CA5B,
CBL, CCDC122, CCDC196, CCDC66, CCDC77, CCNP, CD1B, CD48, CD6, CDK6, CHRDL2, CLDN24, CLU, CMSS1, CNNM2, COLGALT1, COX11, CPS1, CPXM2, CWH43, CYP2R1, CYP4Z2P, DDIT3, DEFB123, DEXI,
DLEU2L, DYRK1A, E2F5, ECE1, ECEL1, EIF4A1, EXOC6B, F2, FBXO31, FERMT1, FLVCR1, FRMD1, GABRR3, GALNT3, GCAT, GFRA3, GJA1, GJB1, GJC1, GK2, GLYR1, GMPPA, GNB1, GPT2, GRB10,
GRK5, GRK7, GYG2, H1-7, HDAC1, HEPHL1, HNF1A-AS1, HOMER1, HOXB9, HSPA4L, IFNA10, IFNL3, IFT57, IGF2BP2, IRAK1BP1, ISCA2, ITGB1BP1, KDM4B, KDM5C, KIF21A, KLRC3, KMT2B, KRT12, KRT74, LOC100506990,
LOC100507388, LOC149373, LOC439938, LOC642648, LOC645188, LRP1B, LSM1, LYRM1, LYZL1, MAGEB18, MAP9, MATCAP2, MCCC2, MCM8, MDH1B, MDK, MDM4, MFAP4, MIA, MIR101-2, MIR190A, MIR302B, MIR96, MMP20, MORC4,
MRPL36, MRPL39, MRTO4, MS4A3, MTM1, MXI1, MXRA7, MYO5C, MYO9A, NAALAD2, NCR3LG1, NDUFAF2, NF2, NOTUM, NPAS4, NR3C2, NTM, OCR1, OR10P1, OR4D10, OR6C4, PALS2, PAPSS2, PARGP1, PDC,
PGAP1, PHGDH, PHKA1, PKD1L2, PMAIP1, PRAMEF2, PRP4K, PRPF18, PRTFDC1, PSAPL1, PSAT1, PTDSS1, PTGER1, PTH2R, PTPN13, PWAR6, QTMAN, RAB27B, RDH13, RNF167, RNF38, RPF2, RPGRIP1L, RPS28, RYR2,
S1PR1, SAFB, SCARNA5, SCUBE3, SENP7, SLAIN2, SLC14A2, SLC1A4, SLC22A15, SLC25A28, SLC25A6, SLC2A1, SLC35B3, SLC35D1, SLC38A1, SLC71A2, SLC7A11, SLC7A2, SLC7A5, SNORA24, SNORD116-6, SNORD52, SNORD78, SOHLH2, SORBS1,
SPATA17, SPDYE3, SPRED1, SRPX, SSTR2, STAP1, STOML1, SUGP1, TAF1A, TAF6L, TAS2R31, TCN1, TECR, TFPI, TLR3, TMEM106B, TMEM138, TMEM144, TMEM225, TMEM59, TP53INP1, TPCN1, TRIM46, TRMT11, TSPAN32,
TUBGCP5, TXNDC15, TXNRD1, UBXN8, UGT2B10, XPOT, YIPF3, ZBTB7A, ZC3H8, ZNF146, ZNF321P, ZNF483, ZNF566, ZNF641, ZNF705A, ZNHIT6

Decreased expression (229):
ACSS2, ADH1A, ALOX12B, AOC1, AQP9, ARF2P, AUTS2, BCL3, BCL6, C5AR1, CAPG, CAV3, CCDC140, CCL24, CCL3, CD101, CD160, CD177, CD180, CD86, CD93, CDC16, CEACAM1, CHAD, CLK4,
COL4A3, COL9A3, COX17, CR1, CSF1R, CSF2RB, CSPG4P5, CST5, CTBP1, CTSL, CTTN, CWC25, CX3CR1, CXCL10, CXCR5, CYP4F2, CYP4F3, CYP7B1, DAAM2, DCTN6, DEFA4, DEFB131A, DGKI, DHX15, DPP7,
DPY19L2P1, DTX2, DYDC1, EFTUD2, EHMT2, EMP1, FADS6, FAM193B, FAM20C, FBN1, FBXW2, FCER1G, FCGR2B, FFAR2, FFAR3, FGD2, FLJ34521, FNBP1L, FOXI2, FPR2, FUT6, GIMAP6, GJA10, GLI4, GPR18,
GPRASP3, GPSM2, GRAMD1C, GRAMD4, GRHL1, GTF2IRD1, GTF3C6, GVINP1, HARS1, HK3, HMX3, HOXC13, HS3ST5, HSD17B6, HSP90AA6P, IFI6, IFIT1, IFIT2, IFIT3, IFIT5, IFITM10, IFT70B, IRF6, ISM1, ITGAX,
ITGB3, JKAMP, KAT2B, KIAA0513, KIAA0825, KRT25, KRT7, LGALS9, LILRA5, LINC00319, LINC00615, LRRK2, LSP1, MIR126, MIR218-2, MIR7-3, MMACHC, MMP8, MOB3C, MPEG1, MRPL12, MRPL49, MYH7B, MYL5, NCF2,
NDUFB7, NFKBIA, NLRC4, NMNAT2, NUBP2, OAS1, OAS2, OAS3, OR10H1, OR1L6, OR6N1, P2RY2, PARP9, PCDHA10, PHACTR3, POLE, PP13004, PPM1B, PPME1, PPP1R16B, PPP6C, PRUNE2, PSMA4, PSMB6, PSMG3,
PSPC1, PTGS1, RBM24, RBMY2EP, REDIC1, RFLNB, RNASE8, RNF150, RNF213, RNF44, RNU5A-1, RPL17, RPL34-DT, RTL8B, SAMD9, SAMD9L, SCGB2A1, SDHC, SDS, SEBOX, SELL, SELP, SEMA6B, SEMA7A, SERPINA1,
SERPINB2, SETD6, SH3TC2, SIGLEC12, SIX6, SLAMF7, SLC16A13, SLC25A24, SLC2A6, SLC4A10, SLFN5, SMAD6, SMIM21, SMPD1, SNORD115-31, SPP1, SPPL2A, ST8SIA1, SURF4, SYAP1, SYT2, TEAD3, TGM2, THBS1, TIMP1,
TLR1, TLR7, TMBIM6, TMEM171, TMEM179B, TMEM229A, TMEM95, TMPRSS11F, TMSB10, TNF, TNFAIP2, TNFAIP6, TNFRSF17, TNFRSF9, TOPBP1, TTC5, TUBD1, TXNDC9, UBAP1, UPK2, USP18, VN1R2, VSIG4, WFDC8, WIF1,
YJU2, ZNF716, ZYG11B, ZYX
